BRD-K40175214_torin-1_BT20_24_h_0.04_um
Homo sapiens, Harmonizome dataset LINCS L1000 CMAP Signatures of Differentially Expressed Genes for Small Molecules

Set type: small molecule perturbation
Association: gene-small molecule associations by differential expression of gene following small molecule perturbation
Measurement: gene expression by L1000 assay

Increased expression (64):
1060P11.3, ABCA1, ABHD4, AZGP1, BTG1, CCDC28A, CCN2, CD14, CDK19, CHI3L1, COL4A5, DEPP1, DEPTOR, DST, ECHDC2, EFEMP1, EFNA1, EIF4B, ERBB3, F13A1, FAM114A1, FOXO4, GLUL, GMPR, H1-2,
HBP1, HCLS1, HEY1, HMOX1, HNMT, ISG20, KLHDC2, LAMP2, LGALS8, LTBP3, LXN, MKNK1, MTSS1, MVP, NOP53, NUSAP1, ORAI3, PJA2, PPBP, PTPN6, RAB13, RAB31, RB1CC1, RNASE1, RNMT,
RTN2, SAT1, SELENOP, SEMA4C, SERPINB9, SOX4, ST6GAL1, TCN1, TGFBI, TIMP3, TPP1, TRAPPC6A, TXNIP, USP7

Decreased expression (82):
ACAT2 ACP5 AIMP2 AK4 AREG ARL4C ATP5MC3 BMP2 BZW2 CCDC86 CCT2 CD24 CDC45 CDC6 CIAPIN1 CSE1L CTSE CYCS DHCR24 DTL ENO1 FEN1 FERMT1 FHL1 FLRT3
GALNT3 GGCT GPI GSTM3 GTPBP8 HAT1 HGF IARS2 ID1 IGFBP5 IL13RA2 IL1RN JPT1 KCNJ16 KLF5 MAP1B MCM10 MICAL2 MRPL3 MRTO4 MTCH2 MYBL2 NOP56 NPTX2 NRG1
NTRK2 OLFM4 PCNA PDIA3 PFKP PGK1 PNP PPIF PPP1R1A PRDX2 PRNP PRSS3 PSMG1 RANBP1 RFC2 RIOX2 SFN SLC4A4 SPINK1 SPRR1A SRM TFDP1 TFRC TGFA TNFRSF21
TUBB6 TYMS UCHL3 UFM1 VIM YWHAB YWHAE
